Gene set: Suz12 Bound Genes PMID16630818
Species: Mus musculus
Database: Enrichr library HDSigDB Mouse 2021
Study: PMID:16630818
Set type: gene signatures collected for Huntington's disease research
Resource: https://www.hdinhd.org/

Genes (1672):
Stx16, Stk32b, Tmod2, Ecpas, Rasgrp1, Spock2, Lrfn2, Klhl35, Sptb, Pknox2, Tbx2, Mllt3, Gad2, Irf8, Rufy4, Srcin1, Saraf, Gzf1, Rnf39, Cacng4, Foxp2, Homer3, Gabra2, Slx4ip, Ttll8,
Myo5a, Hoxc4, Kcna6, Polr3k, Bmper, Osr1, Kcne1, Chrdl2, Cacna1e, Foxa2, Eef1a2, Rassf1, Gpr4, Six2, B4galnt2, Igfbp3, Sctr, Meox2, Hoxd10, Nkx1-1, Mcc, Carmil2, Alkal1, Pou4f1, Mnx1,
Barhl1, Adam33, Exoc3l4, Ogfod3, Hoxb6, Dlk2, Sh3gl2, Samd11, Snap91, Phactr3, Bmp8a, B4galt5, Galr2, Trip11, En1, Ptf1a, Pthlh, Slc22a3, Sgpp2, Cdkn1a, Ccna1, Bnc1, Grik3, Bik, St8sia5,
Epas1, Cntn4, Cxcr4, Celf3, Dhh, Dnai3, Kiss1r, Figla, Selenoo, Gas1, Amn, Sncaip, Tomm5, Cxcl12, Ank1, Egln1, Sh3bp4, Cacna1c, Btg4, Tafa4, Cntfr, Colgalt2, Dram1, Tbx4, Arhgef7,
Spx, Pura, Rasl10a, Rasd1, Ndufs7, Luzp2, Kctd1, Mesp1, Ripk3, Layn, Ccdc170, Gpr88, Tac1, Lox, Ntrk2, Ikzf1, Grm3, Azin2, B3gnt5, Robo3, Rab11fip3, Nkx6-1, Shisa3, Barx2, Zic4,
Ripk4, Icam5, Foxd2, Pde10a, Prdm13, Spon2, Kcna5, Fli1, Plppr1, Pcdh17, Cyp26c1, Otp, En2, Adap2, Zcchc2, Foxe1, Tmem132e, Atoh1, Wnt2b, Rasgrf1, Acadl, Crmp1, Mgll, Sema6d, Abcc8,
Celsr1, Phyhipl, Dbp, Yaf2, Afap1l1, Tbx5, Elovl2, Mapk8ip2, Susd5, Cmtm8, Gadl1, Tmod1, Syngr3, Crlf1, Adcy4, Reep1, Hck, Mfsd2a, Tshz1, Psmb2, Hoxa2, Ankfy1, Galr1, Retreg1, Isl1,
Bin1, Agrn, Insm1, Grm1, Cntnap1, Chst8, Klf14, Hs3st3a1, Cdh13, Mkks, Slc46a2, Meis2, Ntrk1, Cdh8, Gpr27, Pik3r5, Lhx5, Hcrtr2, Gabra5, Stau2, Egflam, Lamp5, Slc12a5, Irf2, Ehbp1l1,
Large1, Slitrk5, Insrr, Ccdc178, Tmem51, Msx1, Clip4, Pom121l2, Bhlhe23, Pkdrej, Begain, Lig1, Hoxc10, Asb2, Gata2, Hoxb2, Wnt10b, Ltbp4, P2rx2, Stum, Rassf5, St6galnac2, Slit2, Odad2, Pdgfra,
Vgf, Spock3, Lratd1, Nkx2-2, Kcnh6, Gadd45g, Vsx1, Anks1b, Jph4, Pdgfb, Rbp4, Cdh23, Smg6, Ggn, Wnt7a, Coch, Shd, Casz1, Mthfsd, Rhob, Rab9b, Rgcc, Unc119, Vgll2, Dlx3,
Adcyap1, Lipa, Pld1, Myo5b, Spag6l, Blvra, Hand1, Rftn1, Metrnl, Creg2, Dusp6, Mrpl57, Fgf13, Slco5a1, Gsx1, Ptpn2, Chst15, Csmd3, Brinp2, Neurod1, Susd4, Unc5c, Pax3, Evx2, Adam11,
Glis2, Sfrp4, Fam181b, Lhx6, Shisa6, Hoxc5, Dact2, Flt1, Tigd3, Neurog2, Lpo, Cnih3, Zmynd15, Bmp2, Trim2, Prdm16, Camta2, Polr2a, Tnxb, Rhbdl3, Zbtb7a, Sack1d, Clvs2, Alpi, Chd5,
Kcnh1, Tnrc18, Arhgef19, Kank3, Syt3, Kctd15, Appl2, Slc32a1, Ankrd34b, Mgarp, Oca2, Ccl3, Foxb1, Isl2, Otop2, Ovol2, Nrl, Tacr1, Btn1a1, Ss18l1, Pcdh7, Rfx4, Nxph4, Col4a5, Rbck1,
Ccne1, Kcnq3, Scaf1, Taok1, Mapkapk3, Sp8, Caly, Alx3, Cdc50b, Abat, Npbwr1, Tslp, Arhgap36, Kcnk3, Sfpq, Ccdc177, Slc35f4, Hspa1a, Kdm7a, Ssbp4, Pde4c, Slc30a10, Sv2b, Tbcd, Mecom,
Abcg4, Fam163a, Gipr, Slc24a4, Gsc2, Nkx1-2, Mab21l1, Slc5a7, Dpf3, Tspoap1, Stbd1, Tgfa, Nrg3, Gusb, Sim2, Ube2q2, Dipk2a, Esrrg, Shisa2, Mosmo, Nxph2, Adgra2, Neurod2, Nkx6-2, Msc,
Tbr1, Sox9, Cdx2, Hmx3, Pllp, Plce1, Ptgfr, Ern1, Ogfod2, Ahsp, Nr4a3, Camk2n2, Lpl, Fbxo32, Arih1, Ebf1, Npas3, Ing3, Wnt5a, Syt10, Patz1, Cdc42ep1, Efna3, St8sia3, Lrrn4,
Pcdhac1, Ephb3, Ngfr, Ptpn3, Col15a1, Cftr, Plppr4, Pde4b, Cpne7, B3gat2, Dusp4, Onecut2, Irs4, Pax8, Ppp1r14c, Ascl1, Fgf9, Ucn, Kcna3, Fam43a, Hoxd1, Smoc2, Hoxd11, Oaf, Itga4,
Pax7, C1ql4, B4galnt1, Cpm, Snrnp25, Ska3, Rtn4rl1, Lbx2, Mapt, Tspear, Btbd3, Slc26a4, Ppp1r1b, Chl1, Dcc, C1qtnf1, Rabep1, Foxa1, Ccdc92, Iqsec3, Fezf2, Rora, Hlx, Prph, Fbxl14,
Gsdme, Nol3, Cemip, Tmt1b, Vstm2b, Tuba4a, Npas1, Zfhx4, Htra4, Evx1, Rps6ka6, Hap1, G0s2, Prdm12, Ntsr1, Ypel2, Acp7, Rgs6, Rimbp3, Rspo3, Abca5, Aldh1a2, Egfr, Six3, Mmp25,
Dnah14, Septin8, Bcan, Sfmbt2, Arhgef26, Fam184b, Plxna4, Ghsr, Kcnj3, Sytl4, Tmem88, Nav2, Bhlhe40, Nt5e, Noxo1, Ralyl, Bdnf, Bhlhe41, Kcns2, Adamts15, Klhl14, Eml5, Kcnq5, Mt3, Hs3st3b1,
Epha4, Tcf21, Kcns3, Hoxb1, Cited1, Greb1l, Duox1, Srd5a2, Hrk, Gria2, Bcl6, Dclk1, Fam43b, Popdc1, Il17rd, Hoxb7, Papolb, Col19a1, Gabra4, St8sia4, Bcl2l10, Adgrl3, Abtb2, Dbndd2, Nfil3,
Scrt1, Rrad, Tada2b, Ism2, Zcchc12, Hoxa10, Adamts17, Cables1, Ndrg2, Pde3a, Adamts9, Elavl3, Gpat3, Atp6v1c2, Foxl2, Tap1, Bsx, Kirrel3, Asxl3, Cbln4, Agap2, Hnf1b, Mall, Crebl2, Pak6,
Ripply2, Apobr, Chst2, Nipa1, Kif7, Klf9, Cyp27b1, Gad1, Cyp26b1, Runx2, Kcnip4, C1ql2, Wnt1, Espn, Mta2, Rasl11a, Nfix, Snrpe, Alox15, Zfpm1, Klhdc1, Cfd, Btc, S1pr5, Ephb1,
Npas2, Chad, Dsc3, Hoxb8, Exoc3l2, Lmntd2, Ncam2, Mphosph6, Scin, Nid2, Cd34, Foxl1, Sstr1, Col12a1, Minar1, Pde4dip, Cracdl, Esx1, Col27a1, Matk, Spata2l, Epb41l1, Inpp5k, Tbx20, Slc10a4,
Kcnj12, Hoxc9, Ropn1, Hsf4, Tacstd2, Sv2c, Gbx2, Olig2, Fzd7, Chodl, Actc1, Nefm, Ppp4r1, Hspa2, Ing1, Mctp1, Ttyh2, Klf4, Mab21l2, Rtn1, Eya4, Adora1, Kcnc1, Hoxd12, Dusp9,
Cwh43, Aph1b, Camk2n1, Pgr, Oxgr1, Gpr37, Galnt18, Igdcc3, Cd300a, Clec14a, Lrrc71, Fbxo39, Tlx2, Kcnk9, Tpm4, Nrg1, Pcsk2, Mmd2, Fam81a, Foxp4, Dlx6, Cyp26a1, Pax5, Irx4, Entpd3,
Rgs10, Stxbp6, Rbm24, Bmi1, Psmb9, Cux2, Ctif, Hoxa3, Shh, Wnt6, Syne1, Scrt2, Lgr5, Pld5, Polr3e, Adgrb3, Tmem151a, C1ql1, Grin2d, Dab1, Eif2ak2, Sspn, Rnf220, Chrm2, Sorcs2,
Klk10, Celf6, Wdr76, Npr1, Syt12, Vstm2a, Zscan18, Lhx4, Tsr1, Tril, Cadm1, Dlx1, Abhd17c, Slc4a11, Irx5, Osr2, Nos1, Il17d, Etv5, Chn2, Hoxa13, Tmem255b, Tmem229b, Mex3b, Tlr2,
Shf, Slc6a4, Adcy1, Fcrlb, Sntb1, Glipr2, Tnfrsf8, Dach2, Dlx4, Myod1, Ppara, Kcnv1, Wtip, Yes1, Prom1, Elf1, Tmem179, Kctd12, Ush1g, Vsig2, Cldn9, Mdga1, Cyp7b1, Ascl4, Foxf1,
Fbn1, Rundc3b, Cdkn2c, Trpc5, Ttyh1, Grin2a, Cbx7, Astn1, Sdk2, Kcna1, Ajap1, Misp3, Rpp25, St8sia1, Fgfrl1, Hs3st6, Trpc6, Cfap65, Slc6a5, St6gal2, Samd10, Slc6a3, Sycn, Chst10, Trim25,
Prdm8, Epb41l3, Hoxd8, Grik1, Alk, Fbxl16, Hspa1b, Slitrk1, Gdf6, Rims4, Vmo1, Rasgrp2, Tmeff2, Duox2, Bean1, Cryl1, Gpr50, Rab31, Ltbp2, Irx6, Lmo2, Tmem26, Chp2, Trhde, Sox21,
Hs6st2, Zbtb4, Fez1, P2ry2, Scnn1b, Gjd2, Pitx2, Jag2, Mybbp1a, Icam4, Emx1, Frmd4b, Nphs2, Coxfa4l2, Fbp1, Lrrk2, Acan, Ccdc184, Mlycd, Igfbp1, Egr3, Pitx1, Gmppa, Col25a1, Pde4a,
Slc6a1, Cd38, Ccbe1, Mcmbp, Fdxr, Slc13a5, Dio3os, Neto1, Rax, Plekhn1, Htr1b, Psma1, Pparg, Kcnk2, Lcorl, Mcoln1, Ccdc88c, Ptprt, Prima1, Nkx3-2, Hoxd13, Parm1, Impdh1, Il7, St8sia2,
Trim47, Psma7, Tnfaip8l3, Cdh11, Hoxa6, Prok2, Dgki, Vash1, Baiap3, Pax1, Nppc, Dusp15, Parp12, Prdm6, Nol4, Fut4, Zfas1, Apcdd1, Syndig1, Gdnf, Lrrc59, Ajuba, Hoxa4, Tmsb4x, Cebpa,
Zswim9, Tle3, Slc60a1, Tmem37, Prmt8, Adcy8, Hspa4l, Alx4, Emilin3, Galnt13, Lonrf3, Frem3, Cbln2, Lrfn5, Mkx, Ntn1, Wnt3a, Satb1, Ppp1r16b, Gjb6, Mafb, Pak5, Lmx1a, Limch1, Ttpa,
Bach2, Vsx2, Ncam1, Fzd10, Dll1, Hopx, Marchf9, Nrgn, Rubcnl, Sdr16c5, Thbd, Hoxd4, Fndc1, Pcsk1n, Rprml, Dnm1, Hoxb13, Pappa, Mllt6, Onecut1, Ebf3, Arl6ip1, Ptpra, Dlec1, Irx2,
Lgi3, Kcnc4, Slco2a1, Nrp2, Irx1, Ppp1r13b, Cidea, Chrm3, Arhgap6, Lrrc38, Hrh3, Pcsk5, Vwa3b, Gna14, Gnai1, Slx1b, Cast, Col14a1, Ctsa, Erbb4, Dnase1l2, Cckbr, Rspo2, Lipg, Pou4f2,
Gata5, Setd7, Sgsm2, Syt15, Penk, Axin1, Arhgap9, Aplp1, Kcnk10, Nkx2-1, Trim36, Cnpy1, Sirpa, Prkca, Adamts5, Gltpd2, Hoxa9, Snx31, Kcnd3, Ciz1, Tbx15, Abhd6, Slc17a7, Esco1, Col24a1,
Ntrk3, Gch1, Sphk1, Pcdh8, Dgke, Atp10a, Xkr7, Ccnd3, Hcn4, Lman1l, Fgf14, Duoxa1, Cpeb1, Arl5c, Pou3f1, Tnfsf9, Hes3, Mdga2, Sema4f, Cacna1a, Wnt16, Cntnap2, Foxd3, St3gal5, Ovol1,
Dmrt1, Rgl1, Ctnnd2, Scarf2, Lrch2, Sphkap, Flrt2, Chat, Tll1, Sstr4, Rorb, C2cd4a, Pcdh10, Phox2b, Kcng1, Ucp1, Mpp2, Slc9a2, Slco4a1, Prpsap1, Meis3, Shc4, Vipr2, Chrd, Runx3,
Lacc1, Spg7, Tmem38b, Ch25h, Crip1, Nxph1, Ptger4, Col13a1, Sez6l, Tnfrsf19, Tymp, Hlf, Hhat, Dmrta2, Wnt5b, Fam149a, Myf6, Nt5c, Edn3, Gnas, Pgghg, Gp1bb, Pou3f2, Sybu, Tshz3,
Kcnh3, Ngf, Klc1, Hoxb9, Ntn4, Nell1, Hoxc6, Fosl2, Bcl2l11, Vps53, Coro6, Atp8a2, Bmp3, Kbtbd11, Sox3, Dll3, Nefl, Rab6a, Ulbp1, Crybg1, Pcdhb1, Nrxn2, Ptgdr, Atoh7, Aldh1l1,
Ntng2, Pcdh19, Lasp1, Rps17, Septin9, Cryba2, Gpr26, Prkch, Flt3, Hic1, Clic4, Avp, Foxd1, Hoxb3, Hoxb5, Tbc1d30, Crabp1, Dcaf11, Ildr2, Neurog3, Ffar4, Otop3, Clip1, Ankrd27, Cygb,
Egr4, Adm, Olig3, Sp5, Barx1, Sel1l3, Oprd1, Rbfox1, Magi2, Eno3, Actr5, Galnt12, Pycard, Sftpc, Prrx1, Ferd3l, Cxcl16, Klhl1, Kctd16, Gpc5, Pak1, Wnt3, Tcea3, Tox2, Nkx2-6,
Bmp4, Dchs2, Cnrip1, Slc7a10, Sox8, Npy1r, Mtss1, Hid1, Colec12, Nkd1, Lrrc3b, Gpr12, Slc30a2, Speg, Papln, Cdkn2b, Upb1, Igsf21, Aqp5, Rxrg, Slc8a3, Lhx9, Tradd, Ece2, Nsg1,
Cdt1, Papola, Phldb1, Hs3st1, Fzd2, Scn4b, Insm2, Wbp4, Lama3, Fbxl19, Prkg1, Synm, Lrrc4, Barhl2, Clec4g, Slc5a5, Hes2, Ccdc85a, Tgfb2, Timp3, Astn2, Lmo1, Dclk2, Jun, Mcoln2,
Lmtk3, Gpr150, Rbbp4, Sstr2, Stmn2, Dnajc22, Eif6, Pcdh20, Tnfrsf9, Fam135b, Apbb1ip, Hand2, Rspo1, Epha5, Kcnh7, Col9a2, Wnt11, Nrg2, Nudt16, Scnn1g, Bcl2, Npnt, Calcr, Bmpr1b, Tlnrd1,
Cfap184, Slc16a11, Padi2, Mtus2, Bhlhe22, Naa38, Niban1, Svep1, Abcb9, Ryr3, Ripor1, Rfx6, Gpr6, Cpeb2, Gabbr2, Hoxa11, Mapk4, Mafa, Tnfrsf11a, Trim9, Fbn2, Smtn, Plec, Zic1, Ccdc183,
Plppr3, Mest, Tbx18, Hoxc12, Gprc5c, Baiap2, Pdx1, Ryr2, Prkcb, Adarb2, Il10ra, Slc30a4, Hhip, Ebf4, Nt5c1a, Phox2a, Dbx2, Cbr3, Fgf3, Cish, Rasgef1a, Foxg1, Htra1, Ptgs1, Wnk4,
Shox2, Six6, Phf21b, Mmel1, Igdcc4, Plekha2, Nfatc1, Foxj1, Cyp1b1, Fstl4, Zfpm2, Meis1, Dgat2, Tafa2, Itpkb, Trpa1, Stxbp5l, Pou3f4, Dmrt3, Pcdhgc3, Sox17, Cdx4, Gpr83, Parp10, Mcam,
Gsc, Fbln5, Cdh7, Dbx1, Bfsp1, Dscaml1, Runx1, Slc25a23, Hmx2, Erich5, Dner, Slc18a3, Lysmd2, Cxcl14, Brinp3, Ccdc137, Amer2, Efnb1, Tcf15, Nkpd1, Dact3, Tmem59l, Tnik, Ptger3, Slc35d3,
Itga8, Tent5c, Gjb2, Sox6, Slc12a2, Map6, Rtl4, Gata3, Saysd1, Kcnh5, Cacna1d, Reln, Sfrp1, Chsy3, Nlk, Gsx2, Hoxa5, Epha10, Pnmt, Lhx8, Sox12, Grm7, Wnt10a, Il1rapl2, Crhbp,
Alox5, Fev, Abca3, Kcnc2, Cbx8, Sowahb, Nanp, Rgs9bp, Hoxd3, Ngef, Prex1, Duoxa2, Col4a6, Galnt16, Wnt2, Pmp22, Gata4, Nptxr, Mn1, Ier5l, Kcnk13, Itpr1, Epha3, Thsd1, Pcsk1,
Slc30a3, Slitrk2, Pip5k1b, Reep6, Crhr1, Tsc22d3, Usp3, Sorbs3, Lhx2, Pkp1, Dpp10, Twist1, Grp, Hs3st4, Ccdc122, Kcna4, Ptch1, Tbc1d1, Nr2e1, Slc35f3, Olig1, Lypd1, Nfic, Tfap2c, Ihh,
Pcsk6, Ackr3, Inhbb, Kcnn2, Srr, Ndrg1, Syt6, Six1, Ppp4r4, Kalrn, Tnk1, Tmem130, Esam, Leng8, Inppl1, Slc6a2, Csmd1, Dll4, Cd300c, Btg2, Tbx21, Naa20, Col2a1, Icam1, Itpka,
Bmp7, Ankrd42, Ethe1, Dennd2d, Erg, Tfap2b, B4galt1, Adam23, Pth2, Grid1, Slc16a3, Gpr139, Ly6h, Wrap73, Khdrbs2, Acss1, Sox14, Mmp28, Kcnj6, Atp2a3, Npas4, Pcgf5, Dgkg, Spats1, Mapk12,
Lmx1b, Eya2, Ret, Avpr1a, Csnk1d, Dok6, Dlx2, Rnf207, Aldh1a3, Dio3, Plxnc1, Cacna2d3, Ppm1e, Card10, Neurog1, Rbp7, Crtc3, Klhdc4, Pde1c, Zswim5, Skor1, Nelfa, Lhb, Dlx5, Limd2,
Tchh, Vwc2, Sstr5, Rimbp2, Cbln1, Maf, Tal1, Nr2f2, Arpp21, Pitpnm2, Cldn6, Cdk5r2, Kcnj5, Eif4e3, Wt1, Gpr101, Frmd3, Pcsk4, Cacna1g, Calca, Prox1, Spon1, Dmrt2, Vax2, Gas6,
Dkk1, S1pr1, Tfap2d, Amigo2, Me2, Fads6, Kcnj4, Pax9, Eomes, Tppp3, Igfbp5, Gucy1a1, Rab40b, Jag1, Map3k4, Elavl2, Gadd45b, Sertm1, Rara, Sez6, Rbbp7, Pde3b, Itga11, Grem1, Esr1,
Pepd, Foxc2, Ptger2, Ntf3, Adamtsl3, Ikzf3, Npr3, Hpcal4, Slc5a2, Cdr2l, Fbxl8, Rin3, Sobp, Ctnna1, Galnt10, Crtc1, Acsl1, Adra1a, Gp5, Eva1c, Npy, Rasa2, Tbx3, Thap7, Pou4f3,
Armh4, Gata6, Slc16a8, Phc2, Mycbp2, Dact1, Fam110a, Abca1, C2cd4b, Ddx39a, Fosl1, Aifm3, Mims1, Cldn5, Zeb2, Tspan15, Nptx1, Tuba8, Cacng6, Pcdhgc4, Irx3, Ky, Slc34a2, Kcnma1, Rilpl1,
Gatm, Slitrk3, Sulf2, Mocos, Cntn5, Lrp1b, Kcnk4, Pax6, Htr2c, Grb10, Asic2, Adra1d, Cldn23, Ebf2, Trh, Elmod1, Socs3, Atoh8, Klhl29, Map1lc3a, Hoxc11, Grin2b, Islr2, Septin5, Ccno,
Pomk, Hoxa1, Comp, Tbx1, Neurl2, Prickle1, Arhgap20, Epn3, Lbh, Lrrtm1, Chrna3, Qrfpr, C1qtnf5, Hr, Frmpd1, Megf11, Lhfpl3, Rgma, Foxi2, Lrp2, Six5, Mthfs, Grin3a, Otx2, Tacc1,
Tet2, Sult1a1, Pigz, Gfi1, Ltk, Wnt9b, Osbp2, Cd70, Helt, Atf3, Galnt4, Aldoa, Fgf5, Cyp4x1, Tmem108, Camk2b, Tmem121, Ccr10, Myh11, Tmem163, Tceal1, Top1, Hoxa7, Hoxb4, Efna1,
Kcnab1, Slc16a10, Hs6st3, Sim1, Slc37a2, Plcg2, Slc47a1, Hes7, Myrip, Mxra7, Gpr137b, Lhx1, Cd8a, Clstn2, Ror2, Aloxe3, Hmgn2, Hoxd9, Slc24a3, Ngb, Hsp90aa1, Hoxc8, Lif, Jtb, Fezf1,
Dlk1, Cabp7, Egr2, Plaur, St3gal1, Ankle1, Trim11, Kl, Zdhhc22, Sall1, Aldh3a1, Nfia, Rgs20, Sarm1, Fmn2, Cbx4, Slc4a4, Kcnj2, Clic5, Cd44, Mlph, Nrip3, Hey1, Prlhr, Gpr158,
Adamts20, Plcb1, Ube2ql1, Nr2f1, Plagl1, Slc7a14, Dkk2, Drd4, Zbtb16, Hoxc13, Dach1, Cdkn2a, Uap1l1, Hhex, Grin2c, Fzd1, Cyp24a1, Tmem215, Ezh2, Gdf7, Adrb3, Il12rb2
